Organism: Mus musculus (genes given as human orthologs)
Source: ChEA3 benchmark signatures
Content: genes that go up after a single transcription factor is knocked out, knocked down or overexpressed (GEO study)

Genes (250):
RPS24 GRK5 DCN ARF1 GGA2 ARG2 IRF1 LRBA DUSP16 HSP90B1 CTSZ MARCHF5 RPL6 CD52 GTF2A1 RETREG1 TENT5C MRPL13 SEPHS2 PITPNC1 HSPA5 CLIC4 SERP1 ANTXR2 SERPINB9
EEF1A1 CLCN3 TKT SBF2 RESP18 BASP1 CSN2 DPH5 USP15 LAMP1 STAT3 SYPL1 SRGN NSMCE1 NFKB1 SNCG RTN4 APLP2 BNIP3L TMSB4X MCCC1 PGM2 RPL37 SYNJ2 PRKCA
IGLC2 SLCO5A1 MAOA PTGS2 PGK1 IL1RN PIM1 RAC2 ADIPOR2 IGKJ1 HEBP1 VOPP1 RPL5 CUL1 ATG12 TPI1 SPG21 RNF11 TAX1BP1 RBMS1 RPL7 RPS11 SEC61B MT1A AEBP2
ARF4 RPS23 MCFD2 SMARCA2 HDC ANK1 STAT5A RPL3 KRT18 MNDA PLEKHA5 CTLA4 GDAP2 AIRE SNX10 ANKRD33B KPNA3 RPS10 RPL13 MSN ADAM19 CRYL1 RAD21 CNN3 MFHAS1
RPL10A LIMS1 CMBL HAL TRAF6 JAK1 PLA2G12A ATP6V1C1 CUL3 TMEM123 PTPN1 SGPL1 S100A4 RPL7A F11R CD74 KRT8 CXCL10 ARHGAP1 PSMC2 NABP1 BIRC3 COX17 RPS5 DIO1
RAD50 CTSH GTF2I PCNA HAS2 SMPDL3A UBD RERE NSMCE3 CYP26A1 MTARC2 S100A6 LY9 RPL8 SSRP1 TNFRSF11B INPP5B CCL25 GRIN2C NFKBIA LAMP2 LCP1 SERINC3 GADD45A MSC
MED10 CTSS OCIAD1 SELENOF PARM1 CLIP4 SH3BGRL SUCLG1 HSPA8 PRNP P2RX4 JARID2 ZP2 IL12A ZFAND6 MT2A EPS15 LIMA1 H3-3B RPL34 TSPO CASP1 RPL23A USE1 NAMPT
RRAGC CDCA7L VDAC3 ING1 DDX17 PLA2G4A RPL21 ACTN1 GGH CCNB1IP1 AP1AR MARCKS ATP6V0E1 CCR6 PDCD4 SAT1 IRF8 ZWINT S100A13 CYBA CCDC50 FAM107B SAR1B GCNT1 COL14A1
SNX1 NUP85 CASP4 PFN2 ERO1B IFT25 FCGBP PSMB10 PTK2B ME1 RPS7 STX7 HAGH RPL10 PNP CDS2 RPS27A PKIA TIMP3 EEF2 RPLP0 RPS26 RACK1 YIPF4 RPS19
PRPF38B IFI35 COX7A2L HADHB CYB5R4 TMPO TPT1 AK2 SMAD1 TNFAIP8 KLF6 GREM2 PTPN13 SNAPIN CRELD2 NPC2 ALAS1 SRSF5 ATP5IF1 S100A3 COG6 TMEM176B VPS26A PRDX3 GGTA1P

Experiment: AIRE KO MOUSE GSE85 CREEDSID GENE 881 UP
